Sexual Dimorphism Protecting Inactivity-Induced GSE138940 1
Mus musculus, Enrichr library RNAseq Automatic GEO Signatures Mouse

Study: GSE138940
Set type: genes differentially expressed between conditions of a GEO RNA-seq study

Up-regulated or higher (250):
Abcb4, Abcb7, Abcc9, Abcf2, Acot13, Actn2, Adsl, Agl, AI314180, Ak1, Akt1s1, Alpk2, Amot, Anapc5, Ank, Ankrd33b, Ankrd9, Apoo, Ark2n, Arpc5l, Asb14, Asb8, Asnsd1, Asrgl1, Atg4d,
Atg9a, Atp5mc1, Bag3, Bbip1, Bin1, Bpgm, Btbd1, C2cd2, Cacnb1, Camk2a, Camk2b, Cand2, Capn3, Carnmt1, Cavin4, Cbfb, Ccdc43, Ccng1, Cdnf, Cdv3, Cfl2, Chchd10, Chrac1, Chrna1, Clcn1,
Clic5, Clip1, Col22a1, Coq10a, Coq8a, Cox7a1, Cul3, Cul5, Dcaf6, Dcun1d2, Dele1, Dennd4b, Dnaja2, Dnaja4, Dnajc21, Dnajc27, Dnase1l1, DUSP13, Dyrk1a, E2f6, Ecsit, Egf, Ehbp1l1, Epdr1, Epm2a,
Exoc6, Fam220a, Fam53a, Fastk, Fbxo31, Fem1a, Fhip1a, Fhl3, Fkbp3, Fkrp, Fnip1, Fundc2, Fxr1, Gng5, Golga4, Got2, Gpc1, Gpcpd1, Gpi1, Hif1an, Hjv, Htatsf1, Iars1, Jph1, Jsrp1,
Kcna7, Kcnc1, Kcnj2, Kif16b, Kif21a, Klc2, Klhdc2, Klhl21, Kpna1, Ksr1, L2hgdh, Lgalsl, Limch1, Lmod3, Lrrc14b, Lrrc20, Lrrfip2, Map4, Mapk12, Mapt, Mef2c, Mettl22, Mfn1, Mief2, Mims1,
Mlf1, Mlip, Mllt11, Mtfp1, Myo18a, Narf, Ndrg2, Ndufa5, Ndufb5, Nipsnap2, Nup210, Lnpk, Osbpl6, Oxsr1, Pabpc4, Pacsin3, Padi2, Pcnt, Pcyt1a, Pdcd5, Pdk4, Pdp1, Pdpr, Pgm2l1, Phka1,
Phkb, Phkg1, Phtf2, Pink1, Pip4k2b, Pitpnc1, Pkia, Pla2g4e, Plpp7, Polr1a, Ppp1r14c, Ppp2r3a, Ppp3cb, Ppp6r2, Pptc7, Prkag3, Prkar2a, Prkcq, Prob1, Prpf4, Prune1, Ptp4a2, Ptp4a3, Rab10, Rab12,
Rab28, Rabl6, Rangrf, Rb1cc1, Rbm20, Rbm38, Rcsd1, Reep1, Rfk, Rilpl1, Rmdn1, Rps6ka2, Rrp12, Rtn2, Sar1b, Scn1b, Sema6c, Shisa2, Slain2, Slc12a2, Slc16a3, Slc25a4, Slc41a3, Slc8a3, Slco5a1,
Smarcd3, Smco1, Smim13, Smyd2, Socs7, Spast, Sptb, Stac3, Stat5b, Stau2, Strn3, Sugt1, Synpo2l, Tars3, Tbx15, Tfam, Tfeb, Thap12, Thoc7, Tigar, Tmcc2, Tmem52, Tmod1, Tmod4, Trip10,
Ttc19, Twf2, Uaca, Ubac1, Ube2b, Ube2g1, Ubxn2a, Ugp2, Unc45b, Usp13, Usp15, Usp28, Usp47, Vdac1, Vdac3, Wdtc1, Wwp1, Xirp1, Ybx3, Zbtb44, Zbtb47, Zfand5, Zfp106, Zfp3, Zfyve9

Down-regulated or lower (250):
Galk2, Map3k5, Ca13, Wdr13, Arap2, Pgam1, Nadk, Tmt1a, Il10rb, H2-T22, Sowahc, Boc, Rnf145, Faap20, Fads1, Ctnna1, Qsox1, Gpx1, Spg21, Cbl, Actb, Clmp, Scpep1, Tax1bp3, Rap1b,
Pparg, Gns, Alcam, Por, Cyb5a, Pygb, Shisa5, Heg1, Tbl1x, Pck1, Sec24d, Abca3, Pabpc1, Epb41l1, Slc44a3, Mmd, Maged1, Adamts2, Prelid1, Atxn7l3b, Prkra, Arpc1b, Stat6, Col18a1, Cox6a1,
Mgat5, Man2b1, Adamts9, Ptms, G6pdx, Os9, Stk3, Ppib, Ppia, Efna5, Aplp2, Gne, Prkar2b, Ppp1r9a, Ilk, Klhl5, Btg1, Mob1a, Pdia4, Rbm47, H2-K1, Vav2, Cand1, Sh3bgrl, Enpp2,
Ganab, Cep192, Lgals3, Ppt1, RP24-560O24.2, Nab1, Fam107b, Cfl1, Prkci, Smarcd2, Ftl1, Slc36a4, Pttg1ip, Cul7, Rasa3, Tvp23b, 4930523C07Rik, Clic4, Pid1, Trip6, Itm2b, Ripk1, Ptpra, Ptbp1, Idh1,
Pde3b, Gnaq, Lamb1, Gak, Igfbp4, Myh9, Tgm2, Tuba1b, Ahcyl2, Nucb1, Hacd2, Reep3, Sri, Slc25a5, Rrbp1, Twf1, Ptges, Eef1a1, Acap2, Enpp5, Sulf2, Afap1, Ccnd2, Efemp1, Parva,
Ctps2, Nt5c, Sec61a1, Fat1, Sp140, Dhrs3, Cyp2e1, Copb1, Fndc3a, Tle3, Glb1, Mcam, Tgoln1, Prps2, Tmed8, Pi4ka, Elavl2, Gata6, Arsb, Baz1a, Erlin2, Tmem45b, Dock5, Kctd12, Myo5a,
Ptk2b, Ankfy1, Akap12, Coro1b, Mta3, Fuca1, Lasp1, Wrn, Zfpm2, Aifm2, Hsp90aa1, Ccdc88a, Cgnl1, Notch2, Me2, Glb1l, Tacc1, Cpne3, Tnfaip8, Chsy1, Dock7, Ccdc80, Gm2a, Matn2, Stt3a,
Tlr3, Adcy5, Fabp4, Mst1r, Pfkp, Pgghg, Man2a1, M6pr, Arhgap1, Myo1c, Dnaaf9, Anxa5, Bcr, Gm10123, App, Syne2, Tshz2, Pxdn, Tnfrsf1a, Rnf4, Myl12b, Slc24a3, Postn, Arpc5, Elovl5,
Wls, Cers6, Itih5, Ikbke, Serp1, Lnx2, C1s1, Sgce, Sash1, Atl3, Dock1, Igfbp7, Mtpn, Cers4, Fam32a, Ywhaq, Lama4, Abca1, Rasa2, Notch1, Cbx4, Grn, Gm15280, Fndc3b, Litaf,
Smo, Arl6ip1, Cnot12, Slit3, Csk, Mgst1, Asah1, Ptbp3, Rab3d, Naga, Cpq, Zfp36l2, Atp2b4, Stxbp2, Wdr6, Arf3, Klhdc7a, Slc1a5, Actn4, Rigi, Cap1, Pgrmc1, Dennd2d, Pltp, Shc1
